Set: PGRMC1
Organism: Homo sapiens
Source: Harmonizome dataset LINCS L1000 CMAP CRISPR Knockout Consensus Signatures
Set type: gene perturbation
Association: gene-gene associations by differential expression of gene A following perturbation of gene B
Measurement: gene expression by L1000 assay
progesterone receptor membrane component 1. This gene encodes a putative membrane-associated progesterone steroid receptor. The protein is expressed predominantly in the liver and kidney. [provided by RefSeq, Mar 2010] (NCBI Entrez Gene Database, 10857)
Link: https://ncbi.nlm.nih.gov/gene/10857

Increased expression (250):
MAP7, SORL1, PLN, MPO, CXCL14, RPS4Y1, FABP4, CEACAM5, PODXL, LAMP5, PDLIM3, MMP12, MICAL2, PLK1, CXCL9, TFF1, SSBP2, HS3ST1, CHGB, CPE, CEACAM6, NUAK1, SLC27A2, ASCL1, COL10A1,
MNAT1, PAK1, GNAS, IGLL1, ANXA3, AQP1, PPARG, LYZ, AMIGO2, SLCO2A1, PRTN3, SPON1, CLIC5, KLHL23, CLNS1A, ELANE, OTULINL, ERG, COL4A6, COL4A5, LMO3, CCT5, CCNA2, CDCA4, FZD5,
GCA, SPINK5, HNRNPA3, CLEC5A, LGALS13, SST, PCP4, INSM1, NARS2, PPP1R13B, CDA, FGFR3, CLC, AGT, ANOS1, FARSA, AQP3, HBD, RAD23A, TPH1, UBE2N, GRIA2, S100P, COMMD10, ACP5,
CCNF, RAB21, SMAD7, CRIP2, COL11A1, ZCCHC10, MYO1D, PRG2, COMP, CYTL1, PRSS21, CNBP, POLE2, SORBS1, TESC, HHEX, PAH, RPL36AL, C7, CEACAM8, ZNF204P, ESR1, S100A2, SLC14A1, ASPN,
CD200, MYH11, TPM4, HOXB6, LRP5, PCSK1, ATP5F1E, RGS5, ESD, CLTB, NSG1, SEC14L1, FCER1A, BCAR3, ALDH5A1, RMND5A, PRDX3, IRAK3, MMP9, PKP2, AZU1, WT1, CD96, ENG, KIF11,
ASF1A, NR2F1, TRIM36, SIAH2, PCBP2, AHSA1, HOPX, TYMS, KDM5D, ADGRA3, PAPOLG, SERBP1, UMOD, ABHD3, DNAJC12, PLEKHF2, PCNA, H2AZ1, ATP5MC2, MMP10, HNRNPH3, F5, CNR1, HDGF, NIBAN1,
RPL14, TNNT1, STXBP2, PSCA, MGAM, SLC39A8, STAU2, GAPDH, DEFA4, LZTFL1, MCTP1, MYO5C, RNASE2, CHST1, MAZ, NUDT4, MTCL1, TCF21, SPAG1, SERPINB5, RFTN1, EIF4B, AHSP, HNRNPA2B1, TRA2B,
SUB1, POLR1D, YEATS4, AKAP8, TRAF3, RNF130, CD1E, PPP1CB, TFRC, SLCO4A1, BTF3, CA2, SIRPA, PCBP1, FAM120A, TFR2, BRD4, BAMBI, SERPINI1, NOP56, RAD51C, RPL36, TACC1, SPOCK2, CNOT8,
METAP2, CACYBP, DHFR, SLC38A2, RRS1, FRY, STK38L, XK, SERINC5, MS4A3, MCM2, RAN, LGALS2, SLC25A3, HOXB2, PUF60, ITPRID2, TFEC, AKAP8L, CHEK1, EGLN3, CERK, SLC7A11, SKAP2, MACROH2A1,
HOXB5, SMCHD1, SERPINA1, CALR, LYPD1, THAP11, TARS1, R3HDM1, MRPS27, EEF1A2, CS, HOXC6, LRRFIP1, NSA2, SLC44A4, PPP3CA, MRPS28, CCR2, LAMA5, GLRX5, TMPO, SEPTIN7, PLA2G7, PTGES3, DNAAF5

Decreased expression (250):
PGRMC1, SFRP1, C1S, TMSB15A, TUBB6, SCD5, TFPI2, CLU, ASS1, AZGP1, UCHL1, GPM6B, RND3, DUSP5, KRT19, GABRP, MAFB, OLFML3, IGFBP6, OSR2, CXCL8, VTCN1, ATF3, C1R, PENK,
MDK, EXT1, CES1, PTN, MMP7, CX3CR1, CAV2, SCGB2A1, BASP1, OPHN1, S100A7, STC2, RARRES1, SAT1, MXRA7, KRT15, XIC, PTCH1, ALDH1A1, ANXA2P2, COCH, ALDH1A2, ANXA2, AHNAK, SLC2A3,
KRT14, PROM1, RBPMS, GFPT2, TMEM45A, NAMPT, FBLN1, KRT23, CYP1B1, ZCCHC24, TAGLN2, CEBPB, FSTL1, CHI3L2, MMD, TMEM100, BEX3, SCGB1D2, GBP2, EGR3, CD248, AKR1B1, CRABP1, SCGB2A2, KAZN,
SCPEP1, CRYAB, TSC22D1, TUBB2A, JAM3, EGR1, CDKN1A, MAGED2, ADAMTS1, SELENOW, PLAAT4, DUSP1, ISLR, NUDT11, ADAM12, CHRDL1, PAPSS2, COL6A3, PAMR1, CD81, PITX3, PCOLCE, SRPX, MAGEH1, PIP,
ADAM10, GABRE, RTL8C, ARMCX2, TUBA1A, ITPR3, RRAS2, FBN2, RHOC, TRIOBP, BCAP31, NR4A1, GALNT12, IFI6, CRISPLD2, SERPINE2, CRABP2, NEU1, DST, IER5, SEMA5A, C14orf132, MOCOS, NOTCH2, NOTCH2NLA,
TKTL1, DEFB1, ARMCX1, PJA1, CDH1, LPAR1, CD52, CCL5, MLLT11, GSTP1, SLIT2, NID2, EFS, S100A10, IL6, OFD1, GLA, SPON2, PRDX4, MME, TRIP6, CAV1, KCNJ2, TTC39A, MAGED1,
IGF1, RTN2, TMEM158, SOX10, GNG11, FCGBP, TNFRSF10B, TCEAL9, SERPINF1, PLK2, S100A9, IKBKE, KLF4, GSPT2, DHRS2, GJA1, PLD3, EGR2, EOLA1, RAP2B, CSRP3, PDGFRA, GADD45A, BIN1, BIRC3,
LY6E, AKAP12, TNFSF10, ZNF185, COL1A2, NPTX2, MCTS1, MCL1, RELB, STC1, FEZ1, ADAMTS5, FGF13, NAV3, PDLIM4, JUNB, GOLT1B, APOD, TPST2, SLC67A1, RCAN1, TFAP2C, PAGE4, CNN3, AKR1B10,
EOLA2, MXRA8, KMO, ANPEP, PLPP3, ITGB3, C1orf54, TAX1BP3, SERHL2, PTGDS, ARMCX3, PNMA2, TWIST1, SORBS2, SLC16A2, TMEM35A, HES1, SMAD3, TTC17, PLAUR, RGS4, TNFAIP3, CUL4B, NSDHL, DNAJB2,
CAPN2, BEX4, LIF, BHMT2, TRIM38, PERP, DDIT4, BCL3, RABAC1, LYN, CYB561, IL1B, SDC4, TRIB2, FN1, ADGRG1, MAMLD1, S100A11, NR4A3, RPL10, AK1, ALDH1A3, CHAC1, MT1X, PDZK1IP1
